Set: BRD-K87904882_chelerythrine chloride_HA1E_24_h_3.33_um
Species: Homo sapiens
Database: Harmonizome dataset LINCS L1000 CMAP Signatures of Differentially Expressed Genes for Small Molecules
Set type: small molecule perturbation
Association: gene-small molecule associations by differential expression of gene following small molecule perturbation
Measurement: gene expression by L1000 assay

Increased expression (34):
- ID1 (inhibitor of DNA binding 1)
- LEPR (leptin receptor)
- LIMCH1 (LIM and calponin homology domains 1)
- NMNAT2 (nicotinamide nucleotide adenylyltransferase 2)
- SLC7A11 (solute carrier family 7 member 11)
- CD52 (CD52 molecule)
- MELK (maternal embryonic leucine zipper kinase)
- SEL1L3 (SEL1L family member 3)
- CFB (complement factor B)
- PTGES (prostaglandin E synthase)
- CTDSPL (CTD small phosphatase like)
- ASS1 (argininosuccinate synthase 1)
- RHOBTB3 (Rho related BTB domain containing 3)
- NPY1R (neuropeptide Y receptor Y1)
- TXNRD1 (thioredoxin reductase 1)
- STEAP3 (STEAP3 metalloreductase)
- AKAP12 (A-kinase anchoring protein 12)
- BEX1 (brain expressed X-linked 1)
- GNB5 (G protein subunit beta 5)
- SPTAN1 (spectrin alpha, non-erythrocytic 1)
- 1060P11.3
- CXCL13 (C-X-C motif chemokine ligand 13)
- STX3 (syntaxin 3)
- SPTBN1 (spectrin beta, non-erythrocytic 1)
- EPAS1 (endothelial PAS domain protein 1)
- C7 (complement C7)
- CDKN1A (cyclin dependent kinase inhibitor 1A)
- SLC35G2 (solute carrier family 35 member G2)
- ECM1 (extracellular matrix protein 1)
- COL14A1 (collagen type XIV alpha 1 chain)
- CRIM1 (cysteine rich transmembrane BMP regulator 1)
- ANXA10 (annexin A10)
- TNS3 (tensin 3)
- DKK1 (dickkopf Wnt signaling pathway inhibitor 1)

Decreased expression (50):
- ADA (adenosine deaminase)
- ALOX5AP (arachidonate 5-lipoxygenase activating protein)
- ANPEP (alanyl aminopeptidase, membrane)
- APOD (apolipoprotein D)
- BNIP3 (BCL2 interacting protein 3)
- BNIP3L (BCL2 interacting protein 3 like)
- CA1 (carbonic anhydrase 1)
- CCL2 (C-C motif chemokine ligand 2)
- CDKN1C (cyclin dependent kinase inhibitor 1C)
- CFLAR (CASP8 and FADD like apoptosis regulator)
- CKAP4 (cytoskeleton associated protein 4)
- CKB (creatine kinase B)
- CLCA1 (chloride channel accessory 1)
- CLDN3 (claudin 3)
- COL9A3 (collagen type IX alpha 3 chain)
- CTSZ (cathepsin Z)
- DEPTOR (DEP domain containing MTOR interacting protein)
- F2RL1 (F2R like trypsin receptor 1)
- HBB (hemoglobin subunit beta)
- HBD (hemoglobin subunit delta)
- HK2 (hexokinase 2)
- HMGCR (3-hydroxy-3-methylglutaryl-CoA reductase)
- IL1R2 (interleukin 1 receptor type 2)
- IQGAP2 (IQ motif containing GTPase activating protein 2)
- KDELR3 (KDEL endoplasmic reticulum protein retention receptor 3)
- MMP7 (matrix metallopeptidase 7)
- NDRG1 (N-myc downstream regulated 1)
- NEDD9 (neural precursor cell expressed, developmentally down-regulated 9)
- NREP (neuronal regeneration related protein)
- P4HA1 (prolyl 4-hydroxylase subunit alpha 1)
- PFKL (phosphofructokinase, liver type)
- PGK1 (phosphoglycerate kinase 1)
- PGM1 (phosphoglucomutase 1)
- PIK3R1 (phosphoinositide-3-kinase regulatory subunit 1)
- PLAGL1 (PLAG1 like zinc finger 1)
- POSTN (periostin)
- PROM1 (prominin 1)
- PUF60 (poly(U) binding splicing factor 60)
- RPL37A (ribosomal protein L37a)
- SCGB2A1 (secretoglobin family 2A member 1)
- SERPINA1 (serpin family A member 1)
- SLC2A1 (solute carrier family 2 member 1)
- SPAG4 (sperm associated antigen 4)
- SQLE (squalene epoxidase)
- TPSAB1 (tryptase alpha/beta 1)
- TPSB2 (tryptase beta 2)
- UGT2B17 (UDP glucuronosyltransferase family 2 member B17)
- VCAN (versican)
- ZG16 (zymogen granule protein 16)
- ZNF274 (zinc finger protein 274)
